BRD-K64052750_gefitinib_MCF10A_24_h_1.11_um
Homo sapiens, Harmonizome dataset LINCS L1000 CMAP Signatures of Differentially Expressed Genes for Small Molecules

Set type: small molecule perturbation
Association: gene-small molecule associations by differential expression of gene following small molecule perturbation
Measurement: gene expression by L1000 assay

Increased expression (149):
- 1060P11.3
- ABHD4 (abhydrolase domain containing 4, N-acyl phospholipase B)
- ABLIM1 (actin binding LIM protein 1)
- ACKR3 (atypical chemokine receptor 3)
- ADIRF (adipogenesis regulatory factor)
- AHNAK (AHNAK nucleoprotein)
- AKR1C1 (aldo-keto reductase family 1 member C1)
- AKR1C2 (aldo-keto reductase family 1 member C2)
- AKR1C3 (aldo-keto reductase family 1 member C3)
- ANXA4 (annexin A4)
- APOD (apolipoprotein D)
- ARL6IP5 (ARF like GTPase 6 interacting protein 5)
- ATP2B1 (ATPase plasma membrane Ca2+ transporting 1)
- ATP2B4 (ATPase plasma membrane Ca2+ transporting 4)
- ATP9A (ATPase phospholipid transporting 9A)
- BLVRB (biliverdin reductase B)
- BNIP3L (BCL2 interacting protein 3 like)
- BTG1 (BTG anti-proliferation factor 1)
- C1R (complement C1r)
- C1RL (complement C1r subcomponent like)
- C1S (complement C1s)
- CAMLG (calcium modulating ligand)
- CAPN1 (calpain 1)
- CBLB (Cbl proto-oncogene B)
- CCNG2 (cyclin G2)
- CD14 (CD14 molecule)
- CD47 (CD47 molecule)
- CELF2 (CUGBP Elav-like family member 2)
- CFB (complement factor B)
- CFD (complement factor D)
- CLU (clusterin)
- CP (ceruloplasmin)
- CPE (carboxypeptidase E)
- CRIP1 (cysteine rich protein 1)
- CTSD (cathepsin D)
- DAB2 (DAB adaptor protein 2)
- DCN (decorin)
- DDR1 (discoidin domain receptor tyrosine kinase 1)
- DEFB1 (defensin beta 1)
- DNASE2 (deoxyribonuclease 2, lysosomal)
- DSP (desmoplakin)
- EFNA1 (ephrin A1)
- EID1 (EP300 interacting inhibitor of differentiation 1)
- EPAS1 (endothelial PAS domain protein 1)
- EPHX1 (epoxide hydrolase 1)
- F13A1 (coagulation factor XIII A chain)
- FAXDC2 (fatty acid hydroxylase domain containing 2)
- FEZ1 (fasciculation and elongation protein zeta 1)
- FILIP1L (filamin A interacting protein 1 like)
- FOLR1 (folate receptor alpha)
- FOXO4 (forkhead box O4)
- GABARAPL1 (GABA type A receptor associated protein like 1)
- GLUL (glutamate-ammonia ligase)
- GM2A (ganglioside GM2 activator)
- GPM6A (glycoprotein M6A)
- GPNMB (glycoprotein nmb)
- GPRC5B (G protein-coupled receptor class C group 5 member B)
- GRN (granulin precursor)
- GSN (gelsolin)
- GUSBP3 (GUSB pseudogene 3)
- H1-2 (H1.2 linker histone, cluster member)
- H2AC25 (H2A clustered histone 25)
- H2AC6 (H2A clustered histone 6)
- H2BC12 (H2B clustered histone 12)
- H2BC5 (H2B clustered histone 5)
- ID1 (inhibitor of DNA binding 1)
- ID2 (inhibitor of DNA binding 2)
- IDH1 (isocitrate dehydrogenase (NADP(+)) 1)
- IFI27 (interferon alpha inducible protein 27)
- IFITM1 (interferon induced transmembrane protein 1)
- IGBP1 (immunoglobulin binding protein 1)
- IGFBP3 (insulin like growth factor binding protein 3)
- IGFBP5 (insulin like growth factor binding protein 5)
- IL1B (interleukin 1 beta)
- IL1R1 (interleukin 1 receptor type 1)
- ISG15 (ISG15 ubiquitin like modifier)
- ITGAV (integrin subunit alpha V)
- JUP (junction plakoglobin)
- KLF4 (KLF transcription factor 4)
- KLHL24 (kelch like family member 24)
- LAMP2 (lysosome associated membrane protein 2)
- LCN2 (lipocalin 2)
- LGALS3 (galectin 3)
- MEIS1 (Meis homeobox 1)
- MUC1 (mucin 1, cell surface associated)
- MXI1 (MAX interactor 1, dimerization protein)
- MXRA5 (matrix remodeling associated 5)
- NDRG1 (N-myc downstream regulated 1)
- NEBL (nebulette)
- NPIPB3 (nuclear pore complex interacting protein family member B3)
- NUPR1 (nuclear protein 1, transcriptional regulator)
- OPTN (optineurin)
- ORAI3 (ORAI calcium release-activated calcium modulator 3)
- P4HTM (prolyl 4-hydroxylase, transmembrane)
- PAM (peptidylglycine alpha-amidating monooxygenase)
- PAPSS2 (3'-phosphoadenosine 5'-phosphosulfate synthase 2)
- PDCD4 (programmed cell death 4)
- PDGFD (platelet derived growth factor D)
- PDGFRA (platelet derived growth factor receptor alpha)
- PERP (p53 apoptosis effector related to PMP22)
- PIK3C2B (phosphatidylinositol-4-phosphate 3-kinase catalytic subunit type 2 beta)
- PNRC1 (proline rich nuclear receptor coactivator 1)
- PPL (periplakin)
- PRSS8 (serine protease 8)
- PYCARD (PYD and CARD domain containing)
- RAB9A (RAB9A, member RAS oncogene family)
- RARRES1 (retinoic acid receptor responder 1)
- RASSF2 (Ras association domain family member 2)
- RGS2 (regulator of G protein signaling 2)
- RTL8C (retrotransposon Gag like 8C)
- S100A4 (S100 calcium binding protein A4)
- SAT1 (spermidine/spermine N1-acetyltransferase 1)
- SCNN1A (sodium channel epithelial 1 subunit alpha)
- SCPEP1 (serine carboxypeptidase 1)
- SELENOP (selenoprotein P)
- SERPINF1 (serpin family F member 1)
- SH3BGRL (SH3 domain binding glutamate rich protein like)
- SH3YL1 (SH3 and SYLF domain containing 1)
- SLC1A1 (solute carrier family 1 member 1)
- SLC7A7 (solute carrier family 7 member 7)
- SMPDL3A (sphingomyelin phosphodiesterase acid like 3A)
- SOD2 (superoxide dismutase 2)
- SPATA20 (spermatogenesis associated 20)
- SPINT1 (serine peptidase inhibitor, Kunitz type 1)
- SULF1 (sulfatase 1)
- SULT1A1 (sulfotransferase family 1A member 1)
- SYBU (syntabulin)
- SYNE2 (spectrin repeat containing nuclear envelope protein 2)
- TCEAL4 (transcription elongation factor A like 4)
- TENT5A (terminal nucleotidyltransferase 5A)
- TM7SF2 (transmembrane 7 superfamily member 2)
- TMOD1 (tropomodulin 1)
- TNFAIP2 (TNF alpha induced protein 2)
- TNFSF10 (TNF superfamily member 10)
- TP53TG1 (TP53 target 1)
- TRIM22 (tripartite motif containing 22)
- TRIM29 (tripartite motif containing 29)
- TSC22D3 (TSC22 domain family member 3)
- TSPAN12 (tetraspanin 12)
- TXNIP (thioredoxin interacting protein)
- VAMP8 (vesicle associated membrane protein 8)
- VAV3 (vav guanine nucleotide exchange factor 3)
- VNN1 (vanin 1)
- VTCN1 (V-set domain containing T cell activation inhibitor 1)
- WDR45 (WD repeat domain 45)
- WFDC2 (WAP four-disulfide core domain 2)
- WIPI1 (WD repeat domain, phosphoinositide interacting 1)
- YPEL5 (yippee like 5)
- ZNF91 (zinc finger protein 91)

Decreased expression (167):
USP1, UBE2C, MELK, NELL2, PTTG1, NRG1, ITGB5, TMEM97, PCLAF, TPX2, TACC3, DBF4, PSAT1, KIF4A, NCAPG, CDCA3, LIG1, SERPINE2, DEPDC1, SNRPB, BUB1, COTL1, SPP1, UBE2S, PCNA,
DHFR, RRM2, PHGDH, EZH2, EXO1, CENPF, CDC20, CSE1L, CDK1, CENPN, KIF15, AURKA, RANBP1, SHCBP1, PHLDA2, ANP32E, CDC6, TTK, AURKB, EIF4EBP1, SRM, PBK, TYMS, EGR1, ATAD2,
TMPO, MKI67, IER3, CXCL1, CDKN3, GTSE1, PIMREG, MCM2, FEN1, CDCA8, BIRC5, UPP1, TFF1, MCM5, NETO2, ANP32B, CCNA2, DLC1, NCAPH, MYBL1, STMN1, H4C3, TIPIN, DCK, MCM7,
TOP2A, BRCA1, DONSON, RACGAP1, ASPM, PRC1, GAL, CHEK2, TDP1, MCM4, DDX39A, NSD2, KIF20A, MCM10, KIF18B, HMGB2, TNC, TCN1, LBR, PARP2, CCN1, CENPU, ZWINT, PHLDA1, STEAP1,
NUSAP1, PRIM1, SDF2L1, KIF11, PLK1, SPC25, IFRD2, CCNB2, RAC2, RFC3, MCM6, RFC2, HMMR, UAP1, TRIP13, STX1A, FKBP11, DTL, DLGAP5, FANCG, POLE2, CKS1B, NDC80, MSH6, LMNB1,
CEP55, HJURP, SPRY2, GINS1, GABBR2, CCND1, NCAPG2, YKT6, MCM3, LAMP5, FABP5, ETV5, VRK1, MLPH, LMNB2, CENPA, NRGN, NEK2, DDAH1, MYBL2, ASF1B, DUSP4, FOSL1, DNAJC9, KIF14,
CDC25A, MAD2L1, GINS2, FOXM1, FANCI, ESPL1, RRM1, SMC4, TMEM158, RFC5, EPB41L2, NT5E, MALL, NAV3, SPDL1, DUSP6, KIF23
